# LJP005 SKBR3 24H-buparlisib-0.12

Organism: Homo sapiens
Source: Enrichr library LINCS L1000 Chem Pert
Set type: genes differentially expressed after treatment with a drug or compound
Resource: https://clue.io/

Up-regulated or higher (39):
- ABLIM1 (actin binding LIM protein 1)
- APOD (apolipoprotein D)
- CA12 (carbonic anhydrase 12)
- CCNG2 (cyclin G2)
- CD24 (CD24 molecule)
- CEACAM6 (CEA cell adhesion molecule 6)
- CLC (Charcot-Leyden crystal galectin)
- COCH (cochlin)
- CRISP3 (cysteine rich secretory protein 3)
- CXCL14 (C-X-C motif chemokine ligand 14)
- F2RL1 (F2R like trypsin receptor 1)
- FXYD3 (FXYD domain containing ion transport regulator 3)
- FZD5 (frizzled class receptor 5)
- GALNT7 (polypeptide N-acetylgalactosaminyltransferase 7)
- GRB7 (growth factor receptor bound protein 7)
- H2AC6 (H2A clustered histone 6)
- HBB (hemoglobin subunit beta)
- IGF2BP3 (insulin like growth factor 2 mRNA binding protein 3)
- KDM3A (lysine demethylase 3A)
- KLF5 (KLF transcription factor 5)
- KLHDC2 (kelch domain containing 2)
- LUM (lumican)
- LXN (latexin)
- MAP7 (microtubule associated protein 7)
- MBNL2 (muscleblind like splicing regulator 2)
- NEAT1 (nuclear paraspeckle assembly transcript 1)
- OPTN (optineurin)
- PLCB4 (phospholipase C beta 4)
- PSCA (prostate stem cell antigen)
- S100P (S100 calcium binding protein P)
- SCGB1D2 (secretoglobin family 1D member 2)
- SCGB2A2 (secretoglobin family 2A member 2)
- SCNN1A (sodium channel epithelial 1 subunit alpha)
- SH3BGRL (SH3 domain binding glutamate rich protein like)
- SLC2A5 (solute carrier family 2 member 5)
- SLC6A8 (solute carrier family 6 member 8)
- STOM (stomatin)
- TBC1D15 (TBC1 domain family member 15)
- TPD52 (tumor protein D52)

Down-regulated or lower (21):
- CCND2 (cyclin D2)
- SMC1A (structural maintenance of chromosomes 1A)
- JMJD6 (jumonji domain containing 6, arginine demethylase and lysine hydroxylase)
- IGLJ3 (immunoglobulin lambda joining 3)
- ALDH1A2 (aldehyde dehydrogenase 1 family member A2)
- NIBAN1 (niban apoptosis regulator 1)
- IGL (immunoglobulin lambda locus)
- GLIPR1 (GLI pathogenesis related 1)
- HLA-DQB1 (major histocompatibility complex, class II, DQ beta 1)
- TLR4 (toll like receptor 4)
- KPNA2 (karyopherin subunit alpha 2)
- CYCS (cytochrome c, somatic)
- ENC1 (ectodermal-neural cortex 1)
- LRRC59 (leucine rich repeat containing 59)
- JPT1 (Jupiter microtubule associated homolog 1)
- POSTN (periostin)
- KCTD12 (potassium channel tetramerization domain containing 12)
- IGLV2-23 (immunoglobulin lambda variable 2-23)
- TRBC1 (T cell receptor beta constant 1)
- ZNF331 (zinc finger protein 331)
- UBE2S (ubiquitin conjugating enzyme E2 S)
